Organism: Homo sapiens
Source: Harmonizome dataset LINCS L1000 CMAP Chemical Perturbation Consensus Signatures
Set type: small molecule perturbation
Association: gene-small molecule associations by differential expression of gene following small molecule perturbation
Measurement: gene expression by L1000 assay

Increased expression (2):
- STXBP1 (syntaxin binding protein 1)
- IDH3B (isocitrate dehydrogenase (NAD(+)) 3 non-catalytic subunit beta)

Decreased expression (8):
- HMG20B (high mobility group 20B)
- NFKBIB (NFKB inhibitor beta)
- CASP10 (caspase 10)
- ID4 (inhibitor of DNA binding 4)
- PRDM13 (PR/SET domain 13)
- CT62 (cancer/testis associated 62)
- HNF4G (hepatocyte nuclear factor 4 gamma)
- CDC42 (cell division cycle 42)

Gene list: iopromide
A dicarboxylic acid diamide that consists of N-methylisophthalamide bearing three iodo substituents at positions 2, 4 and 6, a methoxyacetyl substituent at position 5 and two 2,3-dihydroxypropyl groups attached to the amide nitrogens. A water soluble x-ray contrast agent for intravascular administration. (Chemical Entities of Biological Interest Ontology, CHEBI_63578)
